Clotrimazole-89 mg/kg in Corn Oil-Rat-Liver-0.25d
Rattus norvegicus, Enrichr library DrugMatrix

Set type: genes differentially expressed in rat or human cells and tissues after a compound
Resource: https://ntp.niehs.nih.gov/drugmatrix/

Up-regulated or higher (309):
Hmgn1, Osgin1, Babam2, Rpl10, Hsd17b6, Cyp3a23-3a1, Esd, Pnp, Phb2, Usp14, Psma1, Gpat4, Cd63, Ethe1, Bag1, Fkbp11, Tgoln2, Pon1, Gabarap, Vps29, Atp5mc3, Cisd1, Ube2f, Sec11c, Rps10,
Sdf2l1, Ufsp2, Acy1, UGT1A6, Rheb, Dyrk2, Grpel1, Stbd1, Psmc5, Bola1, Eci3, RGD1565157, Pxmp4, Rpsa, Ndufa5, Acyp1, As3mt, Vps25, Akr7a3, Tfrc, Apcs, Hexa, Ece1, Rps6, Psmd6,
Nme2, Lman1, Cyp1a2, Akr1c14, Degs1, Hspe1, Prelid1, Cyb5a, Gpx3, Tmem14c, Snrnp25, Psme4, Kdelr2, Mbl1, RGD1561181, Pfdn1, Rdh16, Cyp51, Fth1, Enpp2, Chchd3, Atp6v1f, Rad23b, Cycs, Ybx1,
RGD1564906, Nherf1, Micos10, Gclc, Ptpn21, Fabp1, Eif4e, Bkgd, Spcs3, Abcb11, Tyrobp, Rps8, Psma4, Timm13, Cope, Kdelr1, Rbp1, Sult1e1, Cdk11bl1, Tmem97, Sar1b, Pgam1, A2m, Cmbl, Rab5if,
Ak2, Gstm1, Marchf6, Eif4a1, G3bp2, Yipf5, Apoa2, Rraga, Uty, Fxyd2, Eif2s1, Idi1, Tsku, Selenbp1, Apoe, Nqo1, Ahcy, Gamt, Creld2, Btf3, Atp5mf, Ran, Rnls, Cept1, Mtss1,
Use1, Manf, Hspa5, Vdac2, Inmt, Timm17a, Gjb1, C1h11orf58, Cox5a, Ilk, Sec23b, Uso1, Araf, Icam1, Serpina3c, Defb1, Manba, Hspb8, Atp5pb, Ctsl, Rps19, Cmpk1, Gsta2, Cyp2c6, Msrb1,
C1qbp, Sert1, Lyve1, Abcc2, Dhdds, Rack1, Serpina10, Lactb2, Psmb4, Itpa, Rpl18, Churc1, Agt, Sec22b, Sumo3, Ltap1, Psmd4, Cidea, Ndufb7, Atp6ap2, Ndufa3, Rps15, Gnpnat1, Hnrnpm, Ang,
Ipo7, Plau, Retreg1, Zc3h15-ps3, Bnip3l, Copz1, Ebpl, Tuba1b, C5l1, Vdac3, Stt3b, Eif2s2, Hspa8, Alas1, Srm, Timm10, Cyp2c22, Trir, Psmc1, Jagn1, Sds, Rnf139, Sqor, Atp1b1, Fgb,
Papolb, Rab11a, Cbs, Sec11a, Orm1, Tubb4b, Mrfap1, Ppif, Rps17, Smim14, Hprt1, Atp5mc1, Tars1, Farsb, Nlgn2, Ca3, Gch1, Psmb3, C1qc, Polr2f, Baat, Mrpl27, Sc5d, Tfam, Tcp1,
Rnase4, Tmem205, Ftcd, Arg1, Pdlim1, Cp, Atp6v1h, Mrpl11, Wdr83os, Bzw1, Timm8a1, Cd302, Psma5, Dcxr, Psmd9, Creg1, Mal2, Tat, Ephx1, Rpl32, Rps3a, Nr0b2, Rps20, Sult2a1, Aspa,
Tpsb2, Tmed2, Ndfip1, Aspg, Fh, Utp3, Lamtor1, Cltrn, Mrpl18, Fabp2, Snrpel1, Zfand6, Psmc2, Tmed7, Mag, Apoa1, Prdx2, Dynll1, Hnrnpk, Rpl12, Lrpprc, Mrpl41, Dstn, Rida, Mrps18b,
Cdv3l1, Wbp1l, Tmed9, Gys2, Rpl29, Cyp3a18, Higd2a, Insig2, Mrps35, Fmo5, Tmem256, Tff3, Dph3, Uqcrh, Rnf7, Ppp1r3c, Csde1, Jade1, Psma6, Bcas2, Cstb, Cmc1, Psmd3, Ebp, Pon2,
Popdc2, Hspa13, Ndufb5, Psma2, Rbis, Psmb7, Sod1, Urah, Prdx1

Down-regulated or lower (291):
Aadac, Abat, Abcb6, Abcc6, Abtb2, Acadl, Acads, Acly, Acox2, Acp2, Acsl1, Acsl4, Adh1c, Adi1, Adipor2, Adora3, Adra2b, Afg3l2, Agxt2, Akap4, Akr1d1, Alb, Aldh3a2, Aldh6a1, Anapc11,
Anapc2, Anapc5, Ankrd46, Anp32a, Apoc1, Arf5, Arhgef19, Asic3, Atp5f1a, Atp5f1c, Atp6v1c1, Banf1, Bckdhb, Bri3, Bsg, C13h1orf115, C1s, C3, C4bpa, C4bpb, Canx, Capn15, Cavin3, Ccl6, Cdc50a,
Cdh1, Cdo1, Cebpa, Cela1, Cideb, Cldn3, Clu, Comt, Cops4, Cops9, Cpb2, Cpn1, Cpt1a, Csad, Ctdsp1, Ctsc, Cul3, Cxcl12, Cyp2a2, Cyp2c11, Cyp2e1, Cyp2f4, Cyp4f6, Cyp7a1, Cyp8b1,
Dapk1, Ddc, Decr1, Depp1, Dgat2, Dhrs1, Dio1, Dlc1, Dnase1l3, Dnpep, Dpyd, Dusp2, Echdc2, Echs1, Eef1b2, Ehhadh, Ei24, Eif5, Enpp3, Ephx2, Erlin1, F10, Faap24, Fabp7, Fads1,
Fads2, Fahd2a, Fasn, Fbxw5, Fetub, Fibp, Fmo1, Furin, Fzd5, G0s2, G6pc1, Galnt11, Gbe1, Gc, Ghdc, Gk, Gldc, Glul, Gnmt, Grhpr, Gsta3, Gucy1b2, Haao, Hal, Hao2,
Hmga2, Hmgcs1, Hp, Hrg, Hsd17b10, Hsd17b2, HSD3B, Hsd3b7, Id3, Ier2, Inhbe, Isca2, Itih3, Itih4, Ivd, Kat2b, Katnbl1, Kcna2, Kctd6, Kgd4, Khk, Kynu, Laptm4b, Ldha, Ldhal1,
Lhfpl3, Lhpp, Lias, LOC682217, Lrp1, Ltbp4, Macrod1, Maob, Map2k5, Mat1a, Mfn2, Mgat1, Mgat3, Mgat4b, Mgmt, Mpc1, Mrps23, Mrps5, Mst1, Mtarc1, Mtarc2, Mxd4, Myadm, Myd88, Naxd,
Ndufb11, Ndufs7, Nipsnap1, Nipsnap3a, Nit1, Nr1h4, Nrep, Nsdhl, Nt5e, Numb, Oaf, Otc, Pabir1, Pbld1, Pccb, Pck1, Pdia3, Pdia4, Pecr, Pemt, Perp, Pgap6, Pkig, Pklr, Plbd2,
Pld2, Plg, Plpp3, Pmpca, Pmvk, Pnrc1, Pold4, Ppm1f, Ppp1ca, Prdx4, Prkd3, Prodh2, Prph, Prpsap2, Psme1, Ptgr1, Pxmp2, Rab29, Rai14, Rarres2, Rbm8a, Rcl1, Reln, Retsat, Rnf10,
Rnf130, Rpl6, Rrp7a, S100a16, Sars1, Scarb1, Scn4a, Sdc2, Selenop, Septin9, Serpina3m, Serpina3n, Serping1, Serpini2, Shmt2, Sigmar1, Slc16a1, Slc19a2, Slc22a18, Slc22a7, Slc27a2, Slc37a4, Slc38a3, Slc40a1, Slc66a2,
Slco2b1, Slpi, Smad5, Smap2, Smpd1, Smpdl3a, Snx5, Sparc, Spon2, Spp2, Srd5a1, Srsf5, Stac3, Stat2, Sult1a1, Swi5, Sypl1, Tacr1, Tcea3, Tmbim6, Tmem176a, Tnfsf12, Trap1, Tsc22d1, Tsen34,
Tspan12, Tst, Txnip, Ugdh, Ugp2, Ugt2b15, Upb1, Uqcrc2, Urod, Vkorc1, Vps51, Vtn, Wfdc2, Xirp1, Ywhag, Zfp36l1
